Gene list: BRD-K02602127
Species: Homo sapiens
Database: Harmonizome dataset LINCS L1000 CMAP Chemical Perturbation Consensus Signatures
Set type: small molecule perturbation
Association: gene-small molecule associations by differential expression of gene following small molecule perturbation
Measurement: gene expression by L1000 assay

Increased expression (216):
S100A13, RPIA, TNIP1, TBC1D17, GSK3B, CEMIP2, MMP3, NR4A1, WAC, NAA50, RNF103, DNAJB12, MARCHF6, TM9SF2, WAPL, IRF2BP1, CCL20, NCDN, PTPN4, TATDN2, RORA, BRPF1, DIAPH2, SLC7A5, BTF3P11,
EGR1, GMDS, MMP1, EIF4G3, GALNT10, CCDC88C, SHROOM2, CREB3L1, SNCA, HDAC5, DYRK1A, GAPVD1, TEX261, MICB, DNAJB1, TENT4A, TRIM26, PAPOLA, YARS1, DNTTIP2, DHPS, UBE2Q1, CCN2, RNF123, ADGRL4,
FAM110B, IMMT, KDM4A, KCMF1, SLC25A4, HYOU1, KANSL1L, ZFAND5, BIRC5, ATP6V1A, ADIPOR2, PTPN21, TRIB1, DEFA4, SYNE1, PREPL, KLHL24, NIPAL3, C5AR1, PFKFB3, KLHL21, CBLB, PRG3, VGLL4, OXCT1,
CXCL1, GPR176, PRKN, SMC1A, IQCE, DNMT3B, SUSD6, TFE3, RUNX1, ASIC3, MPHOSPH10, BMP8B, NFE2L1, ACTN3, SNRNP200, EGR3, NEO1, GOT1, RBCK1, PABPC3, HBD, WASL, FXR2, ATG4B, SRPRA,
CNNM3, CCPG1, CLC, SMARCAL1, RANBP10, DHCR7, SGCB, SBF1, FGFR4, BIK, PRKAB2, DUOX2, REG3A, FAM53C, REEP5, SERPINE2, LCN2, ADGRE1, TMEM214, TBC1D4, PRSS8, CRISPLD2, TUBG1, GALNT1, AKAP13,
WARS1, ARSL, ZNF263, UBE4B, BAG6, SWAP70, NR4A2, RABGAP1L, EIF2AK3, AHSP, BTC, MTMR10, ATG2A, CCT7, ZNF460, ZDHHC3, SPATA6, MFN2, ASB6, PIP5K1C, MARCHF8, TNFAIP3, ARHGEF12, GFPT2, PLEKHM2,
SF3B4, HAS1, CUL3, ATG9A, CXCL6, PDZD8, NBR1, MKRN2, S100A12, FBXW11, VNN2, KDM5C, AGO3, GPR137B, CRY2, FOSB, SORL1, BTBD7, EEIG1, NRIP1, NOL3, EPB42, MYH7B, FBXL14, CSNK1A1,
TSPYL2, TRIM28, SLC25A44, MINPP1, ZNF142, EPHX1, KLF9, ATG101, SLITRK5, REG1B, ING1, R3HDM1, IL1RAPL1, LRP4, RGS2, UTP3, RRP1B, SLC7A1, IRX5, DXO, TSLIG3A, ONECUT2, CDC25A, SOX13, LIF,
CYP51A1, UGDH, DNAJB6, SMG7, DNAJC3, LRP2BP, CLCNKB, EHD4, FOXO3, GTF3C4, ZDHHC7, INTS6, PSME4, RGS16, MUC3A, PSME3

Decreased expression (212):
RPL39L, LGALS9, HLA-DPA1, DPH5, POT1, DDT, IGF2BP3, MPC2, HLA-DRA, PHC3, PCBD1, OGFOD3, PRCP, FIS1, FN3KRP, PLP2, FCGR2B, FBN2, METTL8, TRPV6, UBA3, CYBC1, TUSC3, TAPT1, UGP2,
TSR3, LAMTOR5, ZNF816, IGFLR1, NT5C, GSTT2, FANCE, RBX1, ZNF426, GPR37, MMP11, BCL7B, CTLA4, NCKAP1L, PHB1, HEMK1, VDAC1, PXMP2, NDUFB2, OR5I1, UCK2, PIGC, TRMU, OSGEPL1, CZIB,
DUSP12, ABCG2, ESPN, COMMD10, HLA-DRB1, LINC00472, KDM8, ZNF652, CDK20, SKIC8, GNAI3, AGK, COPS6, SIRAL2, MARCHF7, LAIR1, N4BP2L1, SELENOT, TMEM134, OXLD1, GINS1, MELK, SLC22A5, DSPP, CYREN,
PEX16, CT62, DEFA6, SCAND2P, MORN1, NUP205, VIM, BCL2L10, CCKAR, APOBEC3C, GPR20, GSTK1, RMND1, CD180, HTN1, ADAMTSL4, RBM3, PKLR, TLR2, EDN3, DCSTAMP, ERAP2, MCRS1, RPL10, FAAP24,
POLE2, POLH, GLTP, COA4, RASL12, PNMA8A, DCAF6, L3MBTL1, BIRC7, RFC4, OSGEP, ZNF133, PLAAT4, RAB40B, RALGPS2, CASP8, EDEM2, RGS1, SLC22A7, KLK6, CACNB2, ACADS, MDK, STEAP1B, EMID1,
AMZ2, MMP26, SLC25A24, DCAF10, MRPS22, HAUS7, TINF2, LRRC1, ZNF529, ENTPD1, PDCD5, TMEM14B, PAAF1, ZKSCAN7, RBPJL, ARF5, PRKRA, UQCRC2, TBL2, MYCBP, CWF19L1, OPHN1, ZNF224, PGGT1B, ABT1,
LAX1, AP3B1, PLA2G4A, CETN2, CYP2W1, KLF5, CNPY3, TARS2, SLC25A12, MEFV, NIPSNAP2, CHAF1B, ELP4, MRPL17, TPK1, ACVR2B-AS1, UBL4A, PARD6A, ANTKMT, CTAGE9, ZNHIT3, UBXN7, BTF3, SCD5, CNPY2,
CLUHP3, GINS4, CCL13, HSD17B8, KDM5D, RXYLT1, PGGHG, ROR2, TRMT13, CD63, USE1, HLA-DMA, RNFT1, MAGEH1, PADI3, CRYZL1, CSRNP3, FCRL2, CFAP70, TSC22D1, APOL1, ZNF221, EVA1B, YWHAH, MRPS7,
CA9, FCER2, LY6E, C1GALT1C1, MPHOSPH6, CENPN, LPAR1, SLPI, CFAP20, CPEB1, LSM4, GALT
